CRCGN013_HEPG2_24H:M17
Homo sapiens, Harmonizome dataset Carcinogenome Chemical Perturbation Carcinogenicity Signatures

sodium (e)-4-hydroxy-3-((4-sulfonatonaphthalen-1-yl)diazenyl)naphthalene-1-sulfonate 1.37 um perturbation at 24 h in HEPG2 (Carcinogenome)

Set type: small molecule perturbation
Association: gene-small molecule perturbation associations by differential expression of gene following small molecule perturbation
Measurement: gene expression by L1000 assay

Increased expression (21):
- CHN1 (chimerin 1)
- ABCC5 (ATP binding cassette subfamily C member 5)
- PPARG (peroxisome proliferator activated receptor gamma)
- SQOR (sulfide quinone oxidoreductase)
- PEX11A (peroxisomal biogenesis factor 11 alpha)
- CIAO3 (cytosolic iron-sulfur assembly component 3)
- CHMP6 (charged multivesicular body protein 6)
- MLLT11 (MLLT11 transcription factor 7 cofactor)
- ADAT1 (adenosine deaminase tRNA specific 1)
- RXYLT1 (ribitol xylosyltransferase 1)
- BPHL (biphenyl hydrolase like)
- VGLL4 (vestigial like family member 4)
- PRR15L (proline rich 15 like)
- ZNF136 (zinc finger protein 136)
- PSMB8 (proteasome 20S subunit beta 8)
- BAX (BCL2 associated X, apoptosis regulator)
- ETFA (electron transfer flavoprotein subunit alpha)
- UBL5 (ubiquitin like 5)
- LYZ (lysozyme)
- GPER1 (G protein-coupled estrogen receptor 1)
- NOSIP (nitric oxide synthase interacting protein)

Decreased expression (14):
- CCNB2 (cyclin B2)
- OXA1L (OXA1L mitochondrial inner membrane insertase)
- LDHD (lactate dehydrogenase D)
- IARS2 (isoleucyl-tRNA synthetase 2, mitochondrial)
- MAPK13 (mitogen-activated protein kinase 13)
- TLCD3A (TLC domain containing 3A)
- FAIM (Fas apoptotic inhibitory molecule)
- SLC7A5 (solute carrier family 7 member 5)
- TOR1A (torsin family 1 member A)
- BLCAP (BLCAP apoptosis inducing factor)
- GDPD5 (glycerophosphodiester phosphodiesterase domain containing 5)
- HLA-DMA (major histocompatibility complex, class II, DM alpha)
- SYNGAP1 (synaptic Ras GTPase activating protein 1)
- RNF167 (ring finger protein 167)
